Organism: Homo sapiens
Source: Enrichr library LINCS L1000 Chem Pert
Set type: genes differentially expressed after treatment with a drug or compound
Resource: https://clue.io/

Up-regulated or higher (37):
- RBKS (ribokinase)
- TPSAB1 (tryptase alpha/beta 1)
- AKR1C2 (aldo-keto reductase family 1 member C2)
- KCNE4 (potassium voltage-gated channel subfamily E regulatory subunit 4)
- JMJD1C (jumonji domain containing 1C)
- NID1 (nidogen 1)
- CEBPD (CCAAT enhancer binding protein delta)
- HLA-DQA1 (major histocompatibility complex, class II, DQ alpha 1)
- TMT1A (thiol methyltransferase 1A)
- MKNK2 (MAPK interacting serine/threonine kinase 2)
- ITM2A (integral membrane protein 2A)
- USP7 (ubiquitin specific peptidase 7)
- ASNS (asparagine synthetase (glutamine-hydrolyzing))
- RPS11 (ribosomal protein S11)
- SET (SET nuclear proto-oncogene)
- OGN (osteoglycin)
- NFIL3 (nuclear factor, interleukin 3 regulated)
- QKI (QKI, KH domain containing RNA binding)
- CCNG1 (cyclin G1)
- DDIT4 (DNA damage inducible transcript 4)
- CES1 (carboxylesterase 1)
- TSC22D3 (TSC22 domain family member 3)
- APOE (apolipoprotein E)
- KCNMA1 (potassium calcium-activated channel subfamily M alpha 1)
- GDF15 (growth differentiation factor 15)
- CBS (cystathionine beta-synthase)
- PRG2 (proteoglycan 2, pro eosinophil major basic protein)
- GAS1 (growth arrest specific 1)
- SLC26A2 (solute carrier family 26 member 2)
- ARG2 (arginase 2)
- AKR1C1 (aldo-keto reductase family 1 member C1)
- LRRC17 (leucine rich repeat containing 17)
- AKR1C3 (aldo-keto reductase family 1 member C3)
- DHRS2 (dehydrogenase/reductase 2)
- TPSB2 (tryptase beta 2)
- FBLN1 (fibulin 1)
- ARHGEF2 (Rho/Rac guanine nucleotide exchange factor 2)

Down-regulated or lower (45):
- ADM (adrenomedullin)
- ALCAM (activated leukocyte cell adhesion molecule)
- ARPP19 (cAMP regulated phosphoprotein 19)
- BAMBI (BMP and activin membrane bound inhibitor)
- CALML5 (calmodulin like 5)
- CCL2 (C-C motif chemokine ligand 2)
- CCN1 (cellular communication network factor 1)
- CCND3 (cyclin D3)
- CCNE2 (cyclin E2)
- CEACAM6 (CEA cell adhesion molecule 6)
- CEMIP (cell migration inducing hyaluronidase 1)
- CEMIP2 (cell migration inducing hyaluronidase 2)
- CEP15 (centrosomal protein 15)
- CHN1 (chimerin 1)
- CLDN4 (claudin 4)
- CST6 (cystatin E/M)
- CXCL14 (C-X-C motif chemokine ligand 14)
- DIPK1A (divergent protein kinase domain 1A)
- DUSP14 (dual specificity phosphatase 14)
- EDN1 (endothelin 1)
- EIF1AY (eukaryotic translation initiation factor 1A Y-linked)
- EMP1 (epithelial membrane protein 1)
- EPHA2 (EPH receptor A2)
- GADD45B (growth arrest and DNA damage inducible beta)
- GBP1 (guanylate binding protein 1)
- GPRC5A (G protein-coupled receptor class C group 5 member A)
- GRB7 (growth factor receptor bound protein 7)
- GUCY1A1 (guanylate cyclase 1 soluble subunit alpha 1)
- IER3 (immediate early response 3)
- INHBA (inhibin subunit beta A)
- KRT7 (keratin 7)
- MAGEA3 (MAGE family member A3)
- MAGEA6 (MAGE family member A6)
- MAN1A1 (mannosidase alpha class 1A member 1)
- MMP7 (matrix metallopeptidase 7)
- MX1 (MX dynamin like GTPase 1)
- PALLD (palladin, cytoskeletal associated protein)
- PEA15 (proliferation and apoptosis adaptor protein 15)
- SLC15A2 (solute carrier family 15 member 2)
- SLC31A2 (solute carrier family 31 member 2)
- SMAGP (small cell adhesion glycoprotein)
- SNAP25 (synaptosome associated protein 25)
- STAT1 (signal transducer and activator of transcription 1)
- TFPI2 (tissue factor pathway inhibitor 2)
- TGFA (transforming growth factor alpha)

Gene set: LJP006 HS578T 3H-dasatinib-10
